Organism: Homo sapiens
Source: CM4AI KOLF21J CRISPRi Gene Perturbation Atlas, Harmonizome

Up-regulated genes (211):
ABCC11 ACADL ACSM5 ACTA1 ACTL10 AHSG AKR1C2 ALAS2 ALDH1A1 ALDH1A2 ALDOB ALLC ALOX15B ANGPT4 ANKS4B ANXA9 APOBEC4 APOH ARHGDIB ASCL1 ATP13A1 ATP2B3 ATP6V1B1 B3GALT4 B3GNT2
BDP1 BLNK BMP8A BTNL9 C16orf78 C19orf25 C5AR2 CACNG1 CAPSL CASP4 CASQ1 CATSPERH CCNYL1 CD34 CEMP1 CHRFAM7A CIMAP1B CNR2 COX4I2 COX6B1 COX8C CPHXL CSRP3 CXorf58 CYP2A13
CYP39A1 DAPL1 DMRTB1 DNAAF8 DNAJC18 DNAJC5G DRC7 DRP2 DUSP26 ECE2 EDN1 EGR2 ELAVL2 EPB42 FAIM2 FAM3D FBXO40 FCGR2A FGF10 FGF4 FIMP1 GAB1 GABRG1 GADD45GIP1 GALNT15
GARRE1 GATA5 GDNF GLOD5 GP5 GPBAR1 GPR83 GPR85 GREM2 GRTP1 HBM HGD IBSP IFT27 IGFBP7 IL12RB2 IL21R ITGA10 ITGB1 KATNBL1 KCNH4 KCNIP2 KHDC1L KIF19 KRT222
LAIR1 LEAP2 LILRB4 LOC114841035 MAP3K7CL MEGF10 MEOX1 MMP12 MS4A6E MSN MTMR11 NACA2 NELFCD NELL1 NGB NKX6-3 NLRP3 NMUR2 NOX1 NUTM2D OLIG1 OR2AJ1 OR51B2 OR51I2 OR56A5
ORC2 ORC6 PCDHA5 PCDHA7 PCDHGA2 PDC PDE6C PECAM1 PGLYRP2 PGM5 PHYHIPL PITX3 PLAAT4 PLCH2 PLXND1 PMP2 POM121L2 POU2AF1 PROC PROZ PRSS53 PTCHD3 PTGER4 PTH1R PYY
RAPSN RAX REELD1 RHOXF2 RMDN1 RPL32 RPS21 RRH RSPH10B2 RXFP2 S100A2 SAA1 SAR1B SARDH SASH3 SH3TC2 SIGLEC16 SIM1 SIRPD SLAMF1 SLC13A3 SLC25A45 SLITRK1 SMCO2 SOSTDC1
SP6 SPDYE11 SPMAP1 STARD6 STC2 SUSD2 SYTL4 TACSTD2 TAGLN2 TBX1 TF THBD TLR8 TMEM106C TMEM156 TMEM176A TMPRSS12 TNFRSF13C TOR1B TPPP TRADD TRIM15 TRIM55 TRIM77 TRPM5
UBQLNL UGT2A1 ULK3 USH1G UTS2 VAMP4 VN1R2 ZHX1 ZNF575 ZNF611 ZNF699

Silenced gene: NAA40
